Organism: Homo sapiens
Source: Harmonizome dataset GEO Signatures of Differentially Expressed Genes for Gene Perturbations
Set type: gene perturbation
Association: gene-gene associations by differential expression of gene A following perturbation of gene B
Measurement: gene expression by microarray

Increased expression (256):
TENT5B MZT1 GUCA1C C1orf87 PIPOX GRHL3 KRT6A TBC1D8B RINT1 LINC00862 LOC728853 RFX5 ADGRL1 LNX2 LOC729307 LOC100133039 PRPS1L1 PCDHB7 HNF4G NAPA-AS1 TMCO2 RNF141 THOC2 IRGC MYH13
ZBTB44 LINC01511 HAGHL ACER3 ZNF782 LOC101928858 LOC101926892 GABRR3 HSF2BP PPFIBP2 ATF1 SPATA8 GAN LINC02871 TLR8-AS1 RIT2 FSCN3 TTTY2 SERPINB12 HSPA6 PINLYP LUM PSG6 BTG2 DEFB129
CYP4Z2P BAZ2A MTMR11 NFE2L3 MAVS CD1B DDX53 PPP2R3B CPM TECRL UNC93B1 TRIM25 PSMC3IP ACSL3 LOC157740 GIMAP7 PLXDC2 RHOU FAM217B KCNK12 RAF1 FADS3 NOSTRIN FLJ25758 FAM178B
MAFF IL13RA2 LOC401220 NSG2 KCTD11 DNAJB7 HESX1 NAA50 SYBU CYP4F2 RIC8A AKAP7 IYD DISP2 RETREG2 MC3R AKNA MIR4500HG DSP SACK1E TNK2 SLC38A6 CD274 CFAP44 PICALM
LOC285819 ADGRE3 DDX21 CDC14C POLR2M ZNF808 CAPN14 ZNF586 MTARC2 GFI1 ZFYVE16 OGFOD2 DNASE1L2 CCDC25 LINC00298 LOC200830 PCK1 LOC101927310 ZCWPW2 CST1 LILRA1 HISLA VSIG1 LINC00358 PRG4
PPP2R3C RPS14P3 ERO1B ANKS1B RAB9BP1 SLC6A12 CASC15 CDH18 FUT8 COL6A6 LOC100129620 PRO2958 FAM218A LINC00693 C1QA DGKE SACK1G SCCPDH ANKMY2 SMNP LINC00973 ZNF426 PDIA3 CCNA1 ARAF
CCDC89 CIMAP3 DDX24 VPS13A LOC284788 COL4A3 DACH2 HOXB6 TMEM35A ATG3 SKAP1 ASB5 ANKZF1 KLHL35 MYL9 ECHDC3 IL9 CRISP2 GFRA4 LINC00639 ZNF740 TELO2 ARHGAP9 TRIM47 FOLR1
IFNA14 P3H1 POU3F3 HEATR5A LOC645485 RALGAPA1 TCEAL7 SUPT3H GNPDA1 LOC101927058 TRIM73 CSGALNACT1 ABCA12 PP12708 FCN2 TNFRSF4 PAN3-AS1 DNAH10 NDUFB8 WNT9A ITPRID2 AQP1 TCEA2 THNSL1 NTN1
VPS37D RGS7BP C2CD4C PLCD1 LOC100996654 LZTFL1 CNOT4 DUSP15 INIP EID3 PRSS23 LOC101928626 DUOX2 FAM193B CLC CYP4F3 CABP2 NRG1-IT1 EIF4A3 CCDC191 SEC16B CYFIP2 ITGA9-AS1 LOC101927650 TMEM171
LOC101928476 TEX10 LOC101929528 SLC13A4 LOC100133131 KCNE5 SRD5A3 OPTC LOC643733 ADAM32 C3AR1 LINC00558 MGC4859 SOST DNAJB2 LHFPL5 EZR LOC79160 FAM169BP RAB18 GPHA2 EPM2A YIPF5 PTH FABP2
LOC101929076 EGR2 AMD1 PIK3R5 VMA12 MIPEPP3

Decreased expression (217):
GBP5, AMACR, LOC101927196, VSIG10, SLC12A1, COP1, FBXW4P1, PRLHR, SLC34A2, LOC340178, CBX3P2, PYGM, ELOVL3, RSPRY1, ZNF702P, MCTP1, PITX3, TMX3, SNCAIP-AS3, KDM5D, ATP6V1C1, PCLAF, RAC1, DHRS3, LRP2BP,
LOC285500, PCP4, FMO6P, MIR3936HG, CES1, ODAD1, TRBV25-1, ARHGEF9, FMOD, PSMA4, LOC340017, CTNNAL1, SPG21, LPA, HOXC9, MANF, TAT, GRK7, CSN1S1, PLOD1, RP1, NKAIN3, MYBPC1, LEMD1, OR2B3,
CASP9, INSL6, LINC00955, PIP, LOC728805, ALG13, PDHA1, LIFR-AS1, LOC646484, TMTC2, PASD1, HUS1, H4C2, TMEM70, LINC00102, MSTN, TAS2R45, LOC400692, CCDC102B, KRT75, CHGB, HTR2B, PHC1, HTATSF1P2, TRBV27,
PCDHGB6, SLC6A8, MCF2L2, PAF1, CDH5, ZNF23, HCRTR2, MYOT, ATAD5, SERPINB11, LOC149373, ZNF260, MS4A6A, CLEC18A, GZMM, LOC101926944, PSMB8, UBE2Z, MMP21, FAR2P1, FRG1, SMC6, SLC26A9, SERPINB9P1, RMDN2,
MIR155HG, SLC17A5, STOM, DLX2, ZNF638, CD81-AS1, VAX2, AIM2, CHAT, SMIM30, ZNF671, PRSS1, KDSR, DMBX1, SLC25A45, LOC100131564, ZDHHC6, FLJ35700, LOC100131532, ANKRD13C-DT, ZNF37BP, SPTBN2, EFCAB3, C22orf46P, TNC,
MIR4435-2HG, TNNT1, DALRD3, LOC154872, LINC01448, FBXL21P, COL22A1, FNDC1, TMEM26, GBA1LP, B3GALT2, GIPR, LOC101929297, LOC100507291, TAC3, FAM3D, ALOX15, DYNLL2, LOC57399, ST3GAL6, GLT8D1, RHBDL1, FSHR, DNAI7, CTSE,
EBF4, LOC401585, FGF10, LOC389332, LOC100287098, MLEC, LRTM2, CLEC4M, LANCL3, TXNDC2, RAP1GDS1, PCDHGB7, ZNF749, KIAA0586, LOC101927709, SPACA3, UBC, USP9X, TEX101, RPA4, F2RL3, MLLT3, ERMN, STXBP4, PDCD6,
MORC1, HBQ1, GALNTL6, CHMP4C, ANKRD1, LOC441454, TACR3, H2BC3, DNAJA3, USP3, ZNF559, LINC00661, MPP7, RNF138, ADGRL3, MEG8, LINC01490, YIPF3, ZNF529, EPHB1, HSPA4, AGRP, NUMA1, SEMG1, TP53BP1,
ZNF593, ASIP, LOC283856, MIR100HG, LOC100506699, FNDC9, TEX26-AS1, PXDNL, RAI14, FGFR2, PPP3R1, XPOT, MYH4, MSANTD3, PLPPR5, NCR3LG1, PMP2

Set: WTX_OE_GDS4802_325_human_HEK293 embryonic kidney cells
Study: GDS4802
Link: http://www.ncbi.nlm.nih.gov/geo/query/acc.cgi?acc=GDS4802
